Organism: Homo sapiens
Source: Enrichr library SysMyo Muscle Gene Sets
Set type: genes differentially expressed in disease samples or models against controls
Resource: http://sys-myo.rhcloud.com/

Down-regulated or lower (52):
ACADVL, AGAP3, AIG1, ATAT1, BANF1, BMP4, C19orf84, CCR3, CDK2, CIDEB, COMTD1, CYC1, CYP2S1, DBI, DXO, ERAL1, FLOT1, GJB4, HDHD5, HOOK2, IDH3G, LINC00685, LRRC25, MRPL37, MRPL4,
MT-ND2, NEUROD6, NFS1, PDZD4, PNPLA2, PPP1R35, RABEP2, RARG, REEP1, RIPOR1, RP1-228H13.5, RP11-251P6.1, RP11-458F8.4, RP5-1187M17.10, RUSC1, SH2D3C, SHKBP1, SIRT2, SIRT3, SLC35A4, SLC39A13, SMDT1, SULT1B1, TCIRG1, UBL7,
YDJC, ZNF213-AS1

Gene list: MGS658 Human vast lat 8wk exercise COPD v normal GSE27536
Study: GSE27536
